Gene set: CPC006 SW620 6H-trifluoperazine dihydrochloride-10.0
Species: Homo sapiens
Database: Enrichr library LINCS L1000 Chem Pert
Set type: genes differentially expressed after treatment with a drug or compound
Resource: https://clue.io/

Up-regulated or higher (65):
BCLAF1 INTS9 AGAP2 B4GALT4 ANXA2P2 ALDH9A1 TPI1 ZNHIT3 TRPM3 PLCE1 CFLAR BAZ1B AAK1 ZNF787 AKAP13 COG7 CDH3 LDAH ALDOA CLDN18 MAPKAPK2 PIN1 SLC27A3 PRP4K BICD1
ASRGL1 NCR1 DLGAP4 POLR2I NOTCH1 CEP76 REEP5 OTUB1 LHCGR PDGFRA CCHCR1 H4C4 TICAM1 GRID2 ZNHIT2 CEMIP2 BZW1 CDC45 ISYNA1 ATP6AP2 ACAT2 ZNF783 NRP2 EDEM1 DDX17
DNAJB4 IGF1R MRPS16 ARID4B ESR1 OPLAH ATP2B2 BABAM2 ZNHIT6 RETREG2 STK38 DNTTIP2 SPAG4 EIF4B ZNF79

Down-regulated or lower (30):
- IL12A (interleukin 12A)
- LIPA (lipase A, lysosomal acid type)
- TAF6 (TATA-box binding protein associated factor 6)
- CACNA1I (calcium voltage-gated channel subunit alpha1 I)
- KAZN (kazrin, periplakin interacting protein)
- NALF2 (NALCN channel auxiliary factor 2)
- ALOX5AP (arachidonate 5-lipoxygenase activating protein)
- CNOT6 (CCR4-NOT transcription complex subunit 6)
- PDIA6 (protein disulfide isomerase family A member 6)
- PPP6R1 (protein phosphatase 6 regulatory subunit 1)
- IGFBP1 (insulin like growth factor binding protein 1)
- CEP104 (centrosomal protein 104)
- IGFBP2 (insulin like growth factor binding protein 2)
- CD40 (CD40 molecule)
- IPO7 (importin 7)
- GATA3 (GATA binding protein 3)
- EP300 (EP300 lysine acetyltransferase)
- CLN3 (CLN3 lysosomal/endosomal transmembrane protein, battenin)
- DRD1 (dopamine receptor D1)
- NFIB (nuclear factor I B)
- AKR1A1 (aldo-keto reductase family 1 member A1)
- CD24 (CD24 molecule)
- AKIRIN2-AS1
- FEZ2 (fasciculation and elongation protein zeta 2)
- CD81 (CD81 molecule)
- RASA1 (RAS p21 protein activator 1)
- MTNAP1 (mitochondrial nucleoid associated protein 1)
- CACNG4 (calcium voltage-gated channel auxiliary subunit gamma 4)
- IDS (iduronate 2-sulfatase)
- DNAH9 (dynein axonemal heavy chain 9)
